# USF2

Organism: Homo sapiens
Source: Harmonizome dataset CM4AI KOLF21J CRISPRi Gene Perturbation Atlas
Set type: gene perturbation
Association: gene-gene perturbation associations by differential expression of gene A following perturbation of gene B
Measurement: gene expression by RNA-seq

upstream transcription factor 2, c-fos interacting. This gene encodes a member of the basic helix-loop-helix leucine zipper family, and can function as a cellular transcription factor. The encoded protein can activate transcription through pyrimidine-rich initiator (Inr) elements and E-box motifs. Two transcript variants encoding distinct isoforms have been identified for this gene. [provided by RefSeq, Jul 2008] (NCBI Entrez Gene Database, 7392)

Increased expression (247):
CD6, HBA1, DMRTC1B, SIGLEC9, ASB12, ADH1B, ASPA, SFXN3, FAM221B, POSTN, ACVRL1, AADACL3, MYBPC3, AGTR1, LRRD1, MAGEB16, SLC26A9, SERPINA10, SLC46A2, HEATR9, CELF6, NANOS3, CAMP, NEUROG3, S100A1,
CYP4B1, EN2, SOST, WFDC11, ADAMTS18, AMIGO3, R3HDML, PITX3, GLB1L, NLRP9, FAM161B, SLC10A5, NAA11, OXT, GALR3, OVCH1, ETV7, OR2B11, CHRNB3, THEMIS, SLC22A9, STEAP4, POPDC2, ENPP6, FAM240C,
DEPP1, TMEM275, STYXL2, C3AR1, PNLIPRP1, SPI1, TCERG1L, OR6F1, THSD8, TMEM190, LORICRIN, CRACDL, ADAMTSL4-AS2, MINDY4B, GLYATL1B, STPG3, TEX46, GSTT4, CFAP206, DEFB131B, ALKAL1, CIROP, FAM228A, PNPLA1, PCDHA2,
RLBP1, OR2A5, ELAVL4, KBTBD13, SLC22A16, AKAP3, COL19A1, COX4I2, TMPRSS11A, PCDHA3, TNFRSF14, IL1R2, PGA3, SBSN, S100G, OR2L2, TPTE, OR2A14, CBLN2, IL31RA, MAG, FAM187B, RAB7B, TAF7L, BCL2L15,
OR1B1, PLGLB2, NUTM2D, EPO, AMER3, LYL1, BCO1, THBD, DCSTAMP, GH1, NLRC3, GLT6D1, TMPPE, EVPLL, ETV3L, C2CD4B, PGR, HHATL, SERPINB3, BAIAP3, CLEC4C, CD53, CFAP126, CALML6, WNT2,
CYP2A6, ZPBP, ODF1, NTSR1, RGS11, APOL6, FBXO47, S100Z, ATP6V0D2, AGBL4, ART1, KLHL6, CASQ2, PCDHAC2, DLX3, TGM7, ITGAM, PADI1, PAX6, PRH2, S100A14, ADGRD1, SYNE3, FOXP3, CPSF4L,
GPR12, C20orf144, APOL4, CD80, CD8B, GALNT15, PRAP1, RTN4RL1, KLK3, ITGB7, TNN, TF, MMP1, TRAF3IP3, H2BC13, RASSF6, GABRG1, AZIN2, ACSL1, RBM47, ARPC3, FUNDC2, CCDC13, RHOJ, CNBD2,
ARHGEF26, EGFL8, H1-0, BOC, PPP1R7, CASK, HSD17B3, KLB, PRODH, TMIE, SLC24A5, NLRP10, LOC122526780, NRSN1, PSTPIP1, PPARD, SLC30A9, CMTM8, GEMIN8, GGT7, RAD9A, CMTM4, CGN, AMIGO1, MYMK,
RNF125, THUMPD1, ENDOG, ANXA7, NMNAT2, ZFAND6, OR4D1, DCLRE1A, IRAG1, LRPPRC, TMPRSS4, TSNAX, ITSN1, RSPH10B2, MUC19, COBL, NUDT2, MAP3K4, JMJD6, TSHZ3, TTPA, ZNF880, ERI3, RTBDN, ME2,
CDPF1, ZNF460, UQCRQ, CNST, PEX10, LYRM2, TMEM120B, EID3, CUL4A, FBXO44, SRCIN1, FHIT, FSCN1, BNIP3, DIAPH2, ORMDL3, NUCLEOLIN, ICE2, ASRGL1, SAP25, FMNL2, ANKRD13C

Decreased expression (123):
- CA1 (carbonic anhydrase 1)
- PEX12 (peroxisomal biogenesis factor 12)
- OR8D4 (olfactory receptor family 8 subfamily D member 4)
- OR2A12 (olfactory receptor family 2 subfamily A member 12)
- PDCD1 (programmed cell death 1)
- C1QTNF9 (C1q and TNF related 9)
- NGF (nerve growth factor)
- EBF2 (EBF transcription factor 2)
- LGSN (lengsin, lens protein with glutamine synthetase domain)
- GCSAM (germinal center associated signaling and motility)
- ZNF582 (zinc finger protein 582)
- CLCNKA (chloride voltage-gated channel Ka)
- ADAM29 (ADAM metallopeptidase domain 29)
- OLIG1 (oligodendrocyte transcription factor 1)
- SYCE3 (synaptonemal complex central element protein 3)
- HSD3B7 (hydroxy-delta-5-steroid dehydrogenase, 3 beta- and steroid delta-isomerase 7)
- CRYGB (crystallin gamma B)
- B3GNT3 (UDP-GlcNAc:betaGal beta-1,3-N-acetylglucosaminyltransferase 3)
- SLC15A5 (solute carrier family 15 member 5)
- TMC3 (transmembrane channel like 3)
- FAM181B (family with sequence similarity 181 member B)
- DUSP15 (dual specificity phosphatase 15)
- EFCAB3 (EF-hand calcium binding domain 3)
- PDF (peptide deformylase, mitochondrial)
- ITGA10 (integrin subunit alpha 10)
- ODAD1 (outer dynein arm docking complex subunit 1)
- EMP1 (epithelial membrane protein 1)
- NTN5 (netrin 5)
- LY6G6D (lymphocyte antigen 6 family member G6D)
- NPBWR1 (neuropeptides B and W receptor 1)
- MS4A15 (membrane spanning 4-domains A15)
- ALX3 (ALX homeobox 3)
- ZMYND15 (zinc finger MYND-type containing 15)
- KLF5 (KLF transcription factor 5)
- C1orf53 (chromosome 1 open reading frame 53)
- RUNDC3B (RUN domain containing 3B)
- FTCD (formimidoyltransferase cyclodeaminase)
- ANAPC5 (anaphase promoting complex subunit 5)
- CNRIP1 (cannabinoid receptor interacting protein 1)
- CPSF2 (cleavage and polyadenylation specific factor 2)
- MOB3C (MOB kinase activator 3C)
- UHMK1 (U2AF homology motif kinase 1)
- RRS1 (regulator of ribosome synthesis 1)
- TK2 (thymidine kinase 2)
- TNFRSF1A (TNF receptor superfamily member 1A)
- ADGRG5 (adhesion G protein-coupled receptor G5)
- FBH1 (F-box DNA helicase 1)
- CHAMP1 (chromosome alignment maintaining phosphoprotein 1)
- BDH2 (3-hydroxybutyrate dehydrogenase 2)
- KCNE3 (potassium voltage-gated channel subfamily E regulatory subunit 3)
- TWNK (twinkle mtDNA helicase)
- BRCA2 (BRCA2 DNA repair associated)
- NPY5R (neuropeptide Y receptor Y5)
- KCNMB3 (potassium calcium-activated channel subfamily M regulatory beta subunit 3)
- DENND2D (DENN domain containing 2D)
- GSG1 (germ cell associated 1)
- CFAP119 (cilia and flagella associated protein 119)
- HYPK (huntingtin interacting protein K)
- BRIX1 (biogenesis of ribosomes BRX1)
- MON1B (MON1 vesicular trafficking associated B)
- CSNK1G2 (casein kinase 1 gamma 2)
- ASXL3 (ASXL transcriptional regulator 3)
- GTF2A1L (general transcription factor IIA subunit 1 like)
- RPS17 (ribosomal protein S17)
- EIF2D (eukaryotic translation initiation factor 2D)
- FBL (fibrillarin rRNA 2'-O-methyltransferase)
- KIF9 (kinesin family member 9)
- MRPL53 (mitochondrial ribosomal protein L53)
- IGSF22 (immunoglobulin superfamily member 22)
- TSPAN31 (tetraspanin 31)
- SLC1A4 (solute carrier family 1 member 4)
- IMP3 (IMP U3 small nucleolar ribonucleoprotein 3)
- BCL2L2 (BCL2 like 2)
- SF3B1 (splicing factor 3b subunit 1)
- SRRM2 (serine/arginine repetitive matrix 2)
- EPAS1 (endothelial PAS domain protein 1)
- MAT1A (methionine adenosyltransferase 1A)
- SLC44A4 (solute carrier family 44 member 4)
- FRMD1 (FERM domain containing 1)
- IQCC (IQ motif containing C)
- GHRL (ghrelin and obestatin prepropeptide)
- UBE2E1 (ubiquitin conjugating enzyme E2 E1)
- CFAP54 (cilia and flagella associated protein 54)
- SLC30A7 (solute carrier family 30 member 7)
- UBC (ubiquitin C)
- CEMIP (cell migration inducing hyaluronidase 1)
- CDR2L (cerebellar degeneration related protein 2 like)
- GFOD2 (Gfo/Idh/MocA-like oxidoreductase domain containing 2)
- LCMT1 (leucine carboxyl methyltransferase 1)
- FAM13A (family with sequence similarity 13 member A)
- PTBP3 (polypyrimidine tract binding protein 3)
- TMEM223 (transmembrane protein 223)
- UPRT (uracil phosphoribosyltransferase homolog)
- ADGRF3 (adhesion G protein-coupled receptor F3)
- SGCE (sarcoglycan epsilon)
- SLC29A4 (solute carrier family 29 member 4)
- CARMIL1 (capping protein regulator and myosin 1 linker 1)
- NEURL1 (neuralized E3 ubiquitin protein ligase 1)
- RASSF5 (Ras association domain family member 5)
- RPS19 (ribosomal protein S19)
- PDPK1 (3-phosphoinositide dependent protein kinase 1)
- METTL14 (methyltransferase 14, N6-adenosine-methyltransferase non-catalytic subunit)
- KIAA0232 (KIAA0232)
- PTPRF (protein tyrosine phosphatase receptor type F)
- CCDC194 (coiled-coil domain containing 194)
- IFI16 (interferon gamma inducible protein 16)
- VARS2 (valyl-tRNA synthetase 2, mitochondrial)
- USH1C (USH1 protein network component harmonin)
- ZNF518B (zinc finger protein 518B)
- POLR3G (RNA polymerase III subunit G)
- RPS20 (ribosomal protein S20)
- BOD1 (biorientation of chromosomes in cell division 1)
- AGA (aspartylglucosaminidase)
- CENPS (centromere protein S)
- MMP11 (matrix metallopeptidase 11)
- MID1 (midline 1)
- USP30 (ubiquitin specific peptidase 30)
- INPP4A (inositol polyphosphate-4-phosphatase type I A)
- WSCD1 (WSC domain sialate O sulfotransferase 1)
- CAMSAP1 (calmodulin regulated spectrin associated protein 1)
- TMEM154 (transmembrane protein 154)
- MCOLN3 (mucolipin TRP cation channel 3)
- LIAT1 (ligand of ATE1)
